# LGR5 knockdown 96h HEPG2

Organism: Homo sapiens
Source: Enrichr library L1000 Kinase and GPCR Perturbations
Set type: genes differentially expressed after knockdown, knockout, mutation or overexpression of the named gene
Resource: https://clue.io/

Up-regulated or higher (300):
ABCB8, ABCG1, ABHD18, ACOX1, ACTA1, ACTL7B, ACVR1B, ADAMTS5, ADCYAP1R1, AK1, AK2, ALOX15B, ANGPTL7, ANKS1B, ANP32E, AOC2, APTX, ARID4B, ART4, ASIC3, ASMT, ASTN2, ATP12A, ATP2B4, ATP5F1A,
ATP5F1D, ATP6V1G2, ATP9B, BAZ1B, BAZ2A, BFSP1, BIRC5, BMP6, BMP8A, BMPR1A, BRF1, BTK, BUD31, C4BPB, CACTIN, CALU, CARM1, CASP8, CBLL1, CBX3, CBX5, CCDC181, CCNF, CCNK, CDC25C,
CDK5R2, CEACAM4, CEMP1, CENPO, CEP43, CHD7, CHRNB2, CLEC3B, CLTC, CNGB3, CPEB3, CPM, CPPED1, CR1, CRAT, CXCL2, CYB5A, CYP20A1, CYP2A7P1, DENND5A, DENND5B, DIO2, DLC1, DLX6, EEA1,
EED, EEF1A1, EEF1G, EFCAB6, ELL2, EMC9, ERCC4, EVX1, FAM182B, FAM184A, FAM222B, FASTKD4, FBL, FDXR, FER, FNBP4, FRK, FSCN1, FSTL1, GAS2, GCN1, GDAP1, GEMIN7, GHR, GMPPA,
GOLGA2, GOLGA3, GOLGA4, GOLPH3, GPC1, GRAMD1B, GRIA3, GTF2A1, GUCA1B, HADHB, HDDC2, HLTF, HOXA6, HRC, HS3ST3B1, HSPE1, HTR5A, ID2B, ID3, IDE, IFNA6, IFT88, ING1, IP6K1, IPO8,
IRGC, ISOC2, ITSN1, JAK2, KAT5, KCNJ12, KIF25, KIR2DL2, KIR3DX1, LARP4B, LBX1, LHCGR, LOC100129648, LOC100130741, LOC81691, LPCAT3, LRRC49, LSS, LUZP2, LYPLA2P1, LYRM1, MADD, MAFK, MBL1P, MBNL2,
MCF2, ME2, MED16, MED24, MED27, MGAT4C, MGC2752, MIA2, MIEF1, MRPS11, MUC3B, MVK, MYH6, NAALADL1, NABP1, NAV3, NEK1, NEMF, NENF, NPR3, NRG2, NTRK3, NUP214, ONECUT2, ORC5,
OTUD4, PABPN1, PAPOLG, PARP3, PCNX2, PHLPP1, PIGO, PIM1, PIN1P1, PITX3, PLA2G6, PLCH1, PLSCR4, PMS2P2, POLR2A, POLR3B, POM121, POP7, PPP2R2B, PPP4R4, PRC1, PSMD11, PSMD5, PSPH, PTCD1,
PTGES2, PTMS, PUM3, PURA, QTGAL, RAD52, RALGPS1, RAN, RASSF1, RBFA, RBM4B, RBP1, RDH8, REV3L, RGS6, RNASEH1, RPGR, RPL23A, RPL27, RPL30, RPL37, RPL41, RPL7A, RPL9, RPLP1,
RPS10, RPS12, RPS13, RPS18, RPS19, RPS23, RPS29, S1PR1, SCN11A, SCN5A, SCTR, SELENOT, SEMA3D, SFI1, SIRPG, SLC12A4, SLC1A4, SLC22A3, SLC39A9, SLC49A3, SLC5A7, SMAD2, SMIM14, SNAP91, SNX29P2,
SPAG5, SPG21, SRI, SRM, SS18L2, STAP2, STOM, SUMO2, TDRD7, TEC, TEDAR, TEX28, THUMPD1, TIMCC, TIMM23, TOLLIP, TOMM40, TPGS2, TPSG1, TPST1, TPT1, TRAF3IP3, TRAPPC8, TSR1, TTLL5,
TUBB3, TXN2, UBP1, UGGT1, UPF1, UQCR10, UQCR11, USP2, USP20, WAPL, WARS2, WDR25, WDR55, WDR74, WWP2, XYLB, ZBTB7A, ZC2HC1C, ZFAND5, ZIC4, ZNF132, ZNF391, ZNF408, ZNF544, ZSCAN12

Down-regulated or lower (300):
AAK1, ABCC2, ACO2, ADAT1, ADD2, AFM, AJAP1, AKR1C4, ALS2CL, AMELY, ANG, AP2A2, AQP6, AQP8, ARAP3, ARHGAP5, ASB1, ATG10, ATOH1, B4GALNT1, BACE1, BCL2L13, BIN2, BLZF1, BRIP1,
BSN, BTN2A3P, C14orf132, CALB2, CALHM2, CAMK2N1, CAPN10, CC2D1A, CCDC30, CCL16, CCL5, CD44, CD68, CDC40, CDH8, CDKN2A, CEACAM3, CEACAM5, CELA2A, CENPB, CES1, CFAP70, CHCHD3, CHPF2, CLEC4E,
CNNM1, CORO7, CRABP1, CRLF2, CTDSP1, CUL7, CYB5R1, CYB5R3, CYP27A1, CYP4A22, DAO, DAPK2, DAPP1, DCLRE1B, DDX19A, DENND4B, DENND4C, DGCR11, DKK2, DNMT3L, DPY19L4, E2F1, EDDM3B, EEF1E1, EPHA5,
EPS15L1, EPYC, ERAP1, EXPH5, F13B, FAABTP, FABP2, FAF2, FAM66D, FAT2, FBXL18, FBXW10B, FECH, FGFR2, FLJ20712, FMO6P, FN1, FOXRED2, FUT3, GABRG3, GAL3ST4, GALR1, GDF15, GJA8, GLYAT,
GMEB2, GML, GMNN, GOLGA5, GPR157, GPR27, GPR45, GPR50, GPX5, GSE1, GYS2, H2BC13, H2BC15, HAND2, HAO1, HDAC5, HERC3, HESX1, HIRIP3, HIVEP3, HLA-DRB4, HLA-DRB6, HMGA1, HNF4A, HNF4G,
HSF1, HTR1F, HUS1, IL22, IL24, IL3, ILKAP, INHBC, INS, IQSEC3, IRF2BP1, ITGB4, ITSN2, JUP, KANK3, KCNA10, KCNAB3, KCNJ14, KCNMB3, KIAA0930, KIAA1654, KLK11, KRT36, KRT5, L2HGDH,
LECT2, LIN7A, LIN7B, LINC00652, LOC100508797, LPAR3, LRRC41, LRRK1, LRRN3, LTB, LYZ, MAGEB1, MAPKAPK5-AS1, MATN1, MCPH1, MED15, MELTF, MLXIP, MMP13, MMP19, MPL, MPV17, MRC2, MTMR11, MTNR1B,
MUC8, MYO1D, N4BP3, NAA11, NACA2, NAGLU, NCKIPSD, NEURL1, NFE2L1, NFS1, NHLH1, NKRF, NOL9, NOS1, NPY2R, NR5A2, NVL, OR1A1, OR5I1, OR6A2, OSBPL10, OTUB1, P2RX4, PARVA, PAX9,
PCDHGB5, PDZD7, PIAS1, PIGL, PIP5K1C, PKD1, PKD1L1-AS1, PKDREJ, PLEKHM1, POPDC2, POU3F2, PPP1CB, PPP1R12B, PRAMEF11, PRB3, PRKACG, PSG11, PSMB2, PSMD2, PXDN, PXN, PYGB, PYGO1, RCBTB1, RENBP,
RFPL2, RFPL3, RGCC, RHBDL1, RNASE1, RNF216, RORB, RPE, RPL29, RPLP0, RPS24, RPS3, RPS6KB2, SDHD, SERPINB5, SERPINF1, SH3PXD2A, SHB, SHOX2, SIGLEC1, SLC12A8, SLC13A4, SLC17A7, SLC26A10P, SLC38A1,
SLC6A5, SLC7A8, SLCO3A1, SNX13, SRCAP, ST14, ST3GAL2, ST8SIA3, STAU2, STEEP1, TACR1, TAGLN, TAPBP, TAS2R1, TCP11, TFDP2, TIPRL, TMA16, TMEM161A, TMEM59L, TMPRSS5, TPO, TRD, TRIM10, TRIM23,
TRIM31, TSPAN15, TSPO2, TUBA1A, TULP1, UBE2O, UBE2Q1, UBXN4, UFD1, USP21, VAMP1, VEGFA, VENTX, VPS52, VPS9D1, WIZ, XRCC2, YY2, ZKSCAN3, ZMYM6, ZNF248, ZNF276, ZNF7, ZNF813, ZSWIM1
